Genes Up-Regulated In hESCs After ATF7IP Knock Down GSE118088
Homo sapiens, Enrichr library HDSigDB Human 2021

Study: GSE118088
Set type: gene signatures collected for Huntington's disease research
Resource: https://www.hdinhd.org/

Genes (823):
MIR100HG, ARRDC3, LDHA, LTBP4, BNIP3, CNTN6, NUAK2, EBF3, LCAT, TTC21A, PRSS23, ITGA5, DCC, PCDHB3, AMIGO2, SLIT1, HAS2, EFHD1, SEPTIN5, PER3, DKK1, CCND1, GFRA1, H2BC5, CGB7,
TGFB1, CABP7, DNAH7, BOC, ADAMTS18, CRELD1, GADD45A, POU6F2, PLAGL1, MST1, FAM171B, LRATD1, ROBO2, CCNG2, PLA2G2A, FRMD4B, CADM1, SORCS1, TRPM8, RDH10, SP8, SLC48A1, CGB8, HMGCLL1, HPSE2,
RANBP2, ARHGAP29, SULF1, PFKFB3, SERPINA5, MICALL2, PCDHGB7, POU3F3, MFAP3L, ANKRD1, GPC3, LINC01089, NRBP2, TCL1B, RTN4RL1, CUEDC1, ADGRL3, ANO3, PPP1R13L, RTL1, PAX2, FBN1, SLITRK6, SYT17, PMEL,
NODAL, IFIT1, DMRT3, TNC, PRELID2, GRIA3, HS6ST2, SEC31B, RBM20, PDE1C, H1-0, PREX1, ZIC4, AMY1C, NPY2R, EPHB1, IFT140, EPHB3, SPHK1, BAIAP3, TFPI, RN7SK, COMMD3-BMI1, TTC34, NTRK2,
EMX2, TMEM169, PPFIA4, UNC80, VSNL1, COL27A1, NTRK3, FREM1, KCNC3, PCDH19, CREB5, WNT8B, DENND3, TRIM50, FAT4, NEK6, TMPRSS9, NOS2, FBXL14, KLHL35, DLL1, POU4F1, FGF9, NTN1, AHSA2P,
NNAT, RCN3, PAMR1, MCAM, CDH20, ZEB1-AS1, ELAVL3, NEUROD4, LGI1, NR2E1, DOCK8, SMPD3, WNT10B, FTCD, SENP7, SETD7, DISP3, EDNRB, IL17RD, RFX4, OSBPL6, VPS13C, IL11RA, FOS, SCRT1,
ELFN1, HYDIN, ANP32B, APCDD1, GPR173, TNFAIP1, INTS3, EMX2OS, RAI1, LMNTD2, ZNF703, EYA4, P4HA2, PRMT8, MAPK11, TSHZ2, ZDHHC11, FZD10, COL4A6, ASXL3, EGF, PCDHB13, AURKC, BCO1, ZCCHC12,
LRRTM4, WDR17, SMAD9, KIF26B, LFNG, CTBS, EMX1, GUCY1B1, BMPR1B, KLF11, TRMT9B, BHLHE40, SCUBE2, RIPOR1, STOX2, CLEC18C, TAGLN3, ID4, CHKB, FZD3, ZBTB37, GBX2, CHTF18, RIN2, TNNI3K,
PCDHB5, CELF3, S1PR1, C1QTNF6, SLC2A1, BAHCC1, MYO15B, CDH2, NPPB, SEMA3C, COL8A1, DLC1, RHPN1, DACT1, MEIS3P1, SOST, MSX2, NKD1, SLC2A3, BMP4, ADAMTS16, PRDM16-DT, RASA4B, RAX, PTPRM,
RGMB, ZFHX3, EFCAB3, SOX3, NGFR, FPGT-TNNI3K, SPSB4, PADI3, HEY1, NPY5R, SVIL, ENPP2, PRRT2, TRH, MEIOB, AK4P3, CGB3, PCDH17, DMBX1, ODF2, ARHGAP24, CXXC4, PLCE1, LAMA4, HES5,
SERINC5, RND3, NR2F1, PAN2, ANTXR2, SLC39A4, CDH8, GRHL3, ACTA1, EPHA2, EGR1, CA2, IRS4, DENND6B, NLRP1, FZD10-AS1, ROBO3, WDR27, PCDHGA11, KLHDC8A, BCHE, ACTC1, ATP2B1, AZIN2, LMX1A,
PLEKHG1, PCDHA3, NEDD9, SLIT3, WHRN, CFAP77, KCNA1, DENND1B, KAT2B, UAP1L1, MMRN1, METRN, PCDHB15, CAMK2N1, CHL1, CAPN6, COMMD3, SAMD5, EPHA7, FEZF2, ARHGAP15, HSD17B14, KANK4, STOM, BACH2,
SPRY2, NIPA1, MAN2A2, MEIS3P2, NR5A1, PKD1, ZCCHC18, RHBDD2, SOX4, TSKS, MXD3, MEF2C, ZNF385B, KCNK10, STMN4, SPOCK2, CDH6, PTX3, TOGARAM2, OSBPL7, AMBN, SMIM24, CCL2, PRDM16, ZNF503,
SEZ6L, SHC3, AKAP6, ENC1, LGR5, EMP3, ANKRD6, FZD1, SOX1, CPS1, MYOF, H2AC8, MIR9-2HG, FOXG1, ODC1, DUSP8, PCDHB11, MECOM, MEGF6, SVEP1, PCDHGB4, ELK4, ARL4C, TBC1D30, IGFBP2,
EFNB2, FLRT3, ARHGEF17, CROT, DMRTA1, NDST4, PAX7, PRR14, LYST, DACH1, TIMP3, LTBP2, TPCN1, LGALS1, TENM2, TTC29, STARD9, SSBP2, NR2F2, NID2, EDN1, DCT, RPS6KA3, RTN1, OLFM3,
RIMBP2, SPON1, MN1, TAS2R4, DYNC1I1, RFX2, SOX9, FKBP9, PPP1R3C, BCL6, MAMLD1, CLEC18A, SSPOP, CGB2, IFIT1B, GPM6A, MSRB3, BTG2, TMEFF2, TMEM132C, WNT3A, PTPRD, PCSK5, INSM1, NAALAD2,
NEAT1, LHX2, FN1, LMO1, RAG1, ZBTB16, NAV3, SPAG4, FBXL2, NEXMIF, ALDH1A1, ZFP36L1, IGF2, TMEM132E, MEIS1, DMD, PPP1R3E, PCDHB9, FBRS, MALAT1, TMEM132B, SMTN, COLGALT2, ZNF436, ELAVL4,
GRAMD1C, IGFBP5, WNT5B, GPER1, SKIDA1, CD248, EDNRA, MID1, ZDHHC11B, NRCAM, EGR3, SLC16A3, POU3F2, MAB21L2, P4HA1, EBF2, RSPO3, NABP1, DNM1, SPEF2, VSX2, RTL5, TKTL1, APLNR, ENO3,
NEFM, SLC2A14, LRRC10B, SMAD3, TMSB15A, LMO3, PCDHB12, SETBP1, PHF1, MAP3K8, SAXO4, PALLD, IER3, SIX3, FABP7, WSB1, RNPC3, SPOCK1, SLITRK5, LEF1, SCUBE1, SIX6, TGFB2, TFAP2B, RD3,
PROS1, ERBB4, LHB, SMOC1, RNF43, DIO3OS, RSPO1, ROR2, WLS, IKZF2, ANXA1, RFTN2, APOLD1, ALPK2, ARHGAP25, LENG8, CPE, LSAMP, GALNT10, TCIM, COLEC12, SFRP2, AK4, GREM1, BBS5,
CSRP1, NCALD, IRAK2, RHOB, IZUMO2, TPBG, AOC3, WDR72, HIP1R, PCDHGB6, TNRC18, TRIB2, SELENOP, RGL1, NSUN5P2, TUBB2A, ELOVL2, SCUBE3, KLK8, GATA3, AMY2B, COL7A1, NCAM1, PCDHB10, ARK2C,
WNT7B, MZF1, PGK1, ZNF467, OTX1, ARID5B, ZNF516, INPP4B, SNAI2, DMRTA2, FILIP1L, NDRG1, PCDH9, AMY2A, CSRNP3, GPR85, HTR2C, DLG4, TFAP2A, PROX1, PNMA2, CD82, ADAMTS7, CNTNAP3, CLDN1,
AMOTL2, CGB1, NOG, GPC6, ZBED6, TTLL3, LAMA1, GDF7, PLXNA2, PNCK, ZFHX4, SFI1, DUSP4, SPRED2, SOX15, SUN2, SMPD1, PKM, COTL1, ST6GALNAC5, PCDHB16, SLC60A2, PRSS53, XDH, CXCR4,
PHLDB2, HEYL, ANGPT2, MEIS3, PAX6, COL3A1, FBLN7, BGN, CLVS1, CLEC18B, COL9A2, L3MBTL1, ST18, BST2, DCLK2, NRG1, DNHD1, CHRM3, PI15, JUN, MITF, CDH12, GLIS3, HES1, MDGA1,
PRTG, CLGN, MLLT6, ARHGAP10, HHAT, LRP2, NRIP1, TOM1L2, PLK2, MST1L, ETV5, KCNJ13, PLA2G6, WNT3, WNT1, RRP7A, FAM107A, SRGAP3, COL2A1, COL5A2, MSH5, MUSTN1, ACTA2, CREBRF, NID1,
CLEC11A, NEFL, GPC2, CDK20, MAFB, PCDHB14, ACKR3, CERCAM, FLNC, CDH11, ITPKB, CRTC1, GAS1, CCBE1, LRRC56, RASA4, WDTC1, TSPAN18, PFKFB4, MNMIP1, SYTL2, SV2C, UVSSA, PRELP, ADAMTS9,
GPR50, IGDCC3, CBX8, GADD45B, TYRP1, GREB1, PDGFB, MAP2, JAG1, DRD4, GASK1B, CYP2R1, MVP, LYPD1, YJEFN3, SERPINE1, SOX5, PTH1R, FER1L4, NRXN3, MXRA8, COL4A2, CDH10, DLK1, TSPEAR,
CCDC57, F2RL2, ARX, THBS3, CNTNAP2, NSUN5, RELN, GNG11, ADGRG1, IQGAP3, TBC1D9, MBNL2, SMYD2, FSCN1, EFHC1, PCDHB7, ITPRID2, CLIP4, TLE4, DNAH6, BMI1, CNTNAP3B, CCDC191, SOX6, LRRC4B,
TTC3, IER5L, KMT5A, MAPK15, RSPO2, AMY1B, LPAR6, GAD1, PLCH2, PCDHB8, PLXNC1, ABCA2, EOMES, PCDHGA12, SLIT2, TAGLN, PDGFC, HBEGF, APLP1, GRIN3B, PARP16, PCDHGC4, PAPPA, LIX1, CNTFR,
GABBR1, PYGO1, CSAD, DDIT4, NPTXR, DUSP6, SORCS2, DMXL2, ZFP3, KDM3A, PARM1, GLI3, ZEB1, PCDHGC3, CDON, FSIP2, ADCYAP1, ZEB2, SYNE1, DCX, PRSS35, ATG16L2, SP140, KIFC3, NELL2,
PDLIM7, BMP5, SPAG17, PMP22, ATP8B3, ALDH1A3, MPPED1, CCDC80, ADAMTS6, NTN4, S1PR3, TPPP3, APBA1, BARHL1, RBFOX1, DIPK1C, CRIP1, ST8SIA2, FGF8, SAMD4A, UNC5C, SYT5, CNTNAP5, SP140L, CNTNAP3C,
FOXK1, PIK3R5, BMP7, ANGPT1, SGK2, KDM6B, CCDC92, MICOS10-NBL1, CEMIP2, PAX3, RRP7BP, LAMB1, AMY1A, CBX4, MSX1, EFNA5, PDE10A, ILDR2, PDK1, SYCP2L, SSC5D, ZIC1, MAGEL2, RNF152, FAM181A,
MACROH2A2, EFEMP2, KDR, EFEMP1, FJX1, H2AC4, COL11A1, WNT2B, AMER2, NBL1, MEIS2, SLC8A1, LHFPL6, WASF3, CD47, PCDHB6, CGB5, CFAP91, SIPA1L2, PRKCG, DBP, NHLH1, PRRX1
